Organism: Homo sapiens
Source: Enrichr library LINCS L1000 Chem Pert
Set type: genes differentially expressed after treatment with a drug or compound
Resource: https://clue.io/

Up-regulated or higher (20):
SOS2, AKT1, NUBP2, AGRN, DNMT3L, ADCY2, AAGAB, NPRL3, CHRNA4, CDKN2D, ALDH6A1, APOE, DDR1, CRTAP, ABCA6, ADAMTS8, GRM4, MRPL15, ACTL7A, WASHC3

Down-regulated or lower (25):
- CIAO3 (cytosolic iron-sulfur assembly component 3)
- DUSP3 (dual specificity phosphatase 3)
- OR10J1 (olfactory receptor family 10 subfamily J member 1)
- CCDC40 (coiled-coil domain 40 molecular ruler complex subunit)
- LAGE3 (L antigen family member 3)
- FOLH1 (folate hydrolase 1)
- ANXA11 (annexin A11)
- OXCT1 (3-oxoacid CoA-transferase 1)
- GABRG2 (gamma-aminobutyric acid type A receptor subunit gamma2)
- ADAMTS9 (ADAM metallopeptidase with thrombospondin type 1 motif 9)
- RREB1 (ras responsive element binding protein 1)
- PTMA (prothymosin alpha)
- DCP1A (decapping mRNA 1A)
- SGF29 (SAGA complex associated factor 29)
- MYL9 (myosin light chain 9)
- RPA1 (replication protein A1)
- PKLR (pyruvate kinase L/R)
- KIFBP (kinesin family binding protein)
- LSR (lipolysis stimulated lipoprotein receptor)
- CCDC33 (coiled-coil domain containing 33)
- TIMM17B (translocase of inner mitochondrial membrane 17B)
- NPEPL1 (aminopeptidase like 1)
- GUCY1A2 (guanylate cyclase 1 soluble subunit alpha 2)
- DRD3 (dopamine receptor D3)
- ZNHIT3 (zinc finger HIT-type containing 3)

Gene list: CPC014 VCAP 24H-ac-1121-10.0
